Organism: Homo sapiens
Source: Harmonizome dataset Tahoe Therapeutics Tahoe 100M Perturbation Atlas
Set type: drug perturbation
Association: gene-drug perturbation associations by differential expression of gene following drug perturbation
Measurement: gene expression by RNA-seq

Increased expression (100):
- HLA-B (major histocompatibility complex, class I, B)
- B2M (beta-2-microglobulin)
- VEGFA (vascular endothelial growth factor A)
- MYH9 (myosin heavy chain 9)
- IGFBP3 (insulin like growth factor binding protein 3)
- STC1 (stanniocalcin 1)
- SERPINE1 (serpin family E member 1)
- SMAD3 (SMAD family member 3)
- HLA-C (major histocompatibility complex, class I, C)
- STAT1 (signal transducer and activator of transcription 1)
- COL5A1 (collagen type V alpha 1 chain)
- ANGPTL4 (angiopoietin like 4)
- MT2A (metallothionein 2A)
- LOC112694756 (uncharaterized LOC112694756)
- PLEC (plectin)
- DCBLD2 (discoidin, CUB and LCCL domain containing 2)
- HLA-A (major histocompatibility complex, class I, A)
- SLC6A6 (solute carrier family 6 member 6)
- AKAP12 (A-kinase anchoring protein 12)
- CEP250 (centrosomal protein 250)
- TNIP1 (TNFAIP3 interacting protein 1)
- PLEKHA4 (pleckstrin homology domain containing A4)
- TRIO (trio Rho guanine nucleotide exchange factor)
- ITPR1 (inositol 1,4,5-trisphosphate receptor type 1)
- TMSB10 (thymosin beta 10)
- ITGA5 (integrin subunit alpha 5)
- SRRM2 (serine/arginine repetitive matrix 2)
- BHLHE40 (basic helix-loop-helix family member e40)
- MSN (moesin)
- EEF2 (eukaryotic translation elongation factor 2)
- MLPH (melanophilin)
- LOXL2 (lysyl oxidase like 2)
- NONO (non-POU domain containing octamer binding)
- SPARC (secreted protein acidic and cysteine rich)
- WWTR1 (WW domain containing transcription regulator 1)
- TGM2 (transglutaminase 2)
- MAP4K4 (mitogen-activated protein kinase kinase kinase kinase 4)
- PPP1R15A (protein phosphatase 1 regulatory subunit 15A)
- COL7A1 (collagen type VII alpha 1 chain)
- SVIL (supervillin)
- FAM20C (FAM20C golgi associated secretory pathway kinase)
- TMEM178B (transmembrane protein 178B)
- NUMA1 (nuclear mitotic apparatus protein 1)
- DNAAF9 (dynein axonemal assembly factor 9)
- FTH1 (ferritin heavy chain 1)
- CALR (calreticulin)
- NT5E (5'-nucleotidase ecto)
- AFAP1 (actin filament associated protein 1)
- APP (amyloid beta precursor protein)
- SON (SON DNA and RNA binding protein)
- PGK1 (phosphoglycerate kinase 1)
- ITGA3 (integrin subunit alpha 3)
- FAT1 (FAT atypical cadherin 1)
- SFTPA2 (surfactant protein A2)
- RPL3 (ribosomal protein L3)
- IFI6 (interferon alpha inducible protein 6)
- SPTBN1 (spectrin beta, non-erythrocytic 1)
- HLA-E (major histocompatibility complex, class I, E)
- PALM2AKAP2 (PALM2 and AKAP2 fusion)
- CNOT12 (CCR4-NOT transcription complex subunit 12)
- TENT5A (terminal nucleotidyltransferase 5A)
- NAV1 (neuron navigator 1)
- OPTN (optineurin)
- IGFN1 (immunoglobulin like and fibronectin type III domain containing 1)
- IFITM3 (interferon induced transmembrane protein 3)
- ARHGAP5 (Rho GTPase activating protein 5)
- MX1 (MX dynamin like GTPase 1)
- HELZ2 (helicase with zinc finger 2)
- TPM3 (tropomyosin 3)
- CPNE1 (copine 1)
- CNBP (CCHC-type zinc finger nucleic acid binding protein)
- HDAC9 (histone deacetylase 9)
- ACIN1 (apoptotic chromatin condensation inducer 1)
- LRRFIP1 (LRR binding FLII interacting protein 1)
- NFATC2 (nuclear factor of activated T cells 2)
- ADAR (adenosine deaminase RNA specific)
- AFDN (afadin, adherens junction formation factor)
- HSPA8 (heat shock protein family A (Hsp70) member 8)
- SUPT5H (SPT5 homolog, DSIF elongation factor subunit)
- HNRNPU (heterogeneous nuclear ribonucleoprotein U)
- NFKBIZ (NFKB inhibitor zeta)
- FLNB (filamin B)
- CTNNB1 (catenin beta 1)
- ARRDC3 (arrestin domain containing 3)
- DOCK5 (dedicator of cytokinesis 5)
- BSG (basigin (Ok blood group))
- SDC4 (syndecan 4)
- PFKP (phosphofructokinase, platelet)
- MAP2K1 (mitogen-activated protein kinase kinase 1)
- ABCA1 (ATP binding cassette subfamily A member 1)
- NCOR2 (nuclear receptor corepressor 2)
- ACTN4 (actinin alpha 4)
- HIVEP2 (HIVEP zinc finger 2)
- ANXA2 (annexin A2)
- RNF213 (ring finger protein 213)
- CAP1 (cyclase associated actin cytoskeleton regulatory protein 1)
- DSCAM (DS cell adhesion molecule)
- PHC2 (polyhomeotic homolog 2)
- SEPTIN2 (septin 2)
- CLIC4 (CLIC family member 4)

Decreased expression (100):
VIM GAPDH FN1 COL1A1 CXCL8 TIMP3 CDH13 TFPI2 RAB7A ZEB1 TPM4 HSPA5 ZFP36L1 PTMA PDE4D FNDC3B PDIA3 MBNL1 ERO1A MKLN1 PABPC1 RABGEF1 CD44 ASH1L SMC4
POTEF PTPRG HSP90AA1 VCAN IER3 VCL SEC31A INTS6 ARIH1 FBXO11 ZNF292 LPCAT2 ROBO1 MAP4 SERPINE2 IL1B CDK13 RBMS3 SOD2 ANKRD28 INHBA TMEM158 ABL2 SEMA5A RPS8
GLS2 CENPF ALCAM ITGB1 ZCCHC7 ZSWIM6 HERC4 JMJD1C P4HB TAX1BP1 COLEC10 ARL4C ITGA1 WNT5A ARID4B HMGA1 LRRFIP2 SPDYA RAB1A DSTN LOX RALY TOP2A HYCC1 GOLGA4
SETD5 KYNU SNX14 TMEM263 TIMP2 NABP1 AP3B1 SLC24A3 COL5A2 PKM UBE2E2 LCORL VMP1 LOC102724023 KMT2C RSF1 FRMD4A PDLIM5 KDM5B SEC24A TWIST2 THBS1 RTN4 RPS25 SCLT1

Gene set: Riluzole hydrochloride_RPMI-7951
Riluzole hydrochloride perturbation in RPMI-7951 cell line (Tahoe Therapeutics)
